# KDM4C

Organism: Homo sapiens
Source: Harmonizome dataset LINCS L1000 CMAP CRISPR Knockout Consensus Signatures
Set type: gene perturbation
Association: gene-gene associations by differential expression of gene A following perturbation of gene B
Measurement: gene expression by L1000 assay

lysine (K)-specific demethylase 4C. This gene is a member of the Jumonji domain 2 (JMJD2) family. The encoded protein is a trimethylation-specific demethylase, and converts specific trimethylated histone residues to the dimethylated form. This enzymatic action regulates gene expression and chromosome segregation. Chromosomal aberrations and changes in expression of this gene may be found in tumor cells. Alternative splicing results in multiple transcript variants. [provided by RefSeq, Jan 2015] (NCBI Entrez Gene Database, 23081)

Increased expression (250):
XIC, CHAC1, KLK10, IGFBP5, TIMM22, PI3, CDC25B, SPRR2B, ANXA1, KLK11, AKR1B10, PCCB, EIF5A, CEACAM5, SPRR3, LCN2, DNAJA3, CEACAM7, IKBKE, CAV1, CXCL8, TUBB6, C3, RNASET2, GREB1,
TSPAN8, IRS2, VSNL1, NIBAN1, RGS4, LGALS4, KLK13, ALOX15B, TFPI2, PDZK1IP1, EIF2S3, ITM2A, CRNN, PRKCA, DEFB4A, ATP10B, CALML3, P3H2, CALCA, GOLGA8A, LGALS3BP, RARRES2, S100A10, LGALS13, MAOB,
LY6D, SERPINE2, TCN1, SERPINB4, CA2, PKP1, DSG3, TSPAN7, SLC35G2, SMC1A, KLK12, NAV2, SOX10, CRCT1, EMP2, CD38, TGM1, OPHN1, CAV2, CELSR2, LUM, SGK1, RHCG, SVIL, BEX1,
PSMB9, CCL4, ALDH2, C1S, TMPRSS11E, SPRR1A, CBS, H2BC5, MKNK2, HLA-B, DCT, FSTL1, CFI, PRUNE2, CDC20, COL6A3, AIM2, STC2, OLFML2A, TMEM164, CEMIP, ZC3HAV1, SERPINB9, PSAT1, C14orf132,
IL1RN, CD200, SYNM, LRP8, LGALS3, TRIM22, GRK5, MTUS1, LTA4H, MMP12, ATP2A2, RAB6B, ADO, RPS17, NPTX1, CEBPB, SLC7A5, PTPRE, GYPC, BNC2, BMP7, PRPF4, AHNAK, CPE, VCL,
MYH10, ERBB3, SRRM2, CITED2, HAL, HNRNPA1, HLA-DRA, TGM3, FN1, PHLDA1, KRT14, HNRNPH1, NRN1, NAV3, ASCL1, CDC42SE1, TP63, RCAN1, PAN2, IGFBP4, MT2A, COL6A1, DPYSL3, ATP6V1D, SIRPA,
LSM5, IL1RAP, GNG4, CX3CR1, KRT13, HSPB8, ITGA3, PPT2, ESYT1, SPRR1B, FAXDC2, CCL17, CD74, NCAM1, CXCL1, RELB, ZFP36, SERPINB2, SLC16A1, OGT, PIK3CD, TMEM158, STON1, DUOX2, PTGDS,
TMPRSS11D, PRKAR2B, MAL, TSPO, SCD5, NMB, GABBR1, DDX3X, GBP2, MATN2, CNTN1, ZC3H12A, CCL20, PDIA3, RGS5, ACP3, FGFBP1, WARS1, NTS, SORD, NMU, CTNNB1, LONP2, LXN, MT1E,
CNN3, RPS27L, ZFPM2, KCNK12, ECM1, SLC35E2B, CBX7, C1R, MYH7B, IL36G, NAB1, G0S2, PLA2G2D, STAC, SLC16A2, ARMCX1, HLA-A, H2AZ2, MARCKS, UCHL1, NSG1, STEAP1, MFAP4, LPAR6, RALB,
FCGBP, GCNT3, CDKN1A, PRNP, EIF4B, FBXW12, IFI27, ASNS, COL1A2, HLA-DRB1, ABCA8, CHIT1, RNF167, RAD23B, MMP2, TM7SF2, H2AC6, TPP1, HSPG2, SCN3A, HNRNPU, S100A6, HSPB6, MOCOS, TXLNA

Decreased expression (248):
RPS4Y1 SSBP2 MAP7 LTF KDM5D FGFR3 EIF1AY SELENOP KRT7 CDS1 PAK1 TOX3 CYP1B1 EPCAM PROM1 DDX3Y PLK1 AMDHD2 AGR2 STK26 GUCY1B1 MFAP5 MECOM NFATC3 S100P
ENC1 WDR7 DACH1 RBM3 GUCY1A1 MLF1 BAD PDGFC UVRAG SCGB1D2 TPPP3 EFHC2 SH3YL1 OLFML2B SCGB2A1 KLF6 PLPP3 ITGBL1 CDCA4 EXPH5 SLC5A6 CRIP2 LIMCH1 EPB41L4B ERG
GCK TCIM SDC2 CDK2AP1 C3orf52 MMP9 AKR7A2 LRBA DCLK1 RNASE1 CLU SUMO3 INPP5A QPRT MANSC1 MPZL2 ZNF586 ENPP2 PFKL THY1 CYP4B1 CETN2 H2AC25 SPAG6 MNAT1
CLDN8 ZBBX EMX2 CENPU HOPX ELF5 COL10A1 SLC19A1 RHOB SEC24D ABCG1 SPAG1 CRIP1 TACSTD2 DSP TMPRSS4 RHOC PRSS8 SPINT1 THAP12 PCOLCE2 NR1D2 CDR2 DAPK1 ZNF165
CD36 ADGRE2 ERBB4 RAB25 TJP3 CLMN MRPS30 GATA3 TSC22D1 ETNK1 CLDN4 BBOF1 F13A1 SLC16A6 CHKA CHST1 PDK3 COMP ARL3 HPCAL1 RAB20 PTER PLEKHF2 TANK ASPN
SCGB2A2 KLF5 PIERCE1 ANPEP CLDN3 TRIP13 SCGB1A1 TMEM267 MMP1 ZBED1 ADAM9 CFAP298 PDXK CCR1 SIX2 SLIT2 LIMK2 SYNGR3 DDHD2 SIVA1 ACKR3 OLR1 TBC1D9 PPARG MS4A4A
RAB9A WASL CPD NUSAP1 MYO5C ODAM LZTFL1 TSPAN13 COQ8A AGTR1 PLCE1 PDZD2 CD34 SMYD2 PENK DHRS11 USP9Y C5AR1 KRAS SLC22A4 CCDC170 GRIA2 GPR183 IFIT1 TMEM231
FOLR1 TCTA SOSTDC1 TPSAB1 GK3 ASRGL1 RSF1 NYNRIN EHHADH MMP13 MYCN AAMDC SNRPB DOCK4 SLC44A4 GOLIM4 HSPA13 EREG PPP1R9A SLIT1 ATP2B1 ZC2HC1A PHTF2 KIF3A IBSP
LOX IDS RPS6KA5 KLF10 KIF5B PDPK1 PTTG1IP SHLD2 TSPAN1 DYNC1LI1 ACE2 HIVEP1 ARHGAP44 DNAI7 YEATS4 NAA15 ALDH18A1 SEPTIN10 STK38L HIP1 KLHL23 SCAMP1 MED21 TACC3 SNRK
DICER1 LSP1 ANO3 IFT74 IDE KCNJ15 SMAD7 AQP9 POR RYBP CDC14B RAD51AP1 IFI30 NUDT9 CCDC92 SAP30 NME5 ACOT9 H2AC8 PBX3 EDNRA ZNF468 EFNB2

Link: https://ncbi.nlm.nih.gov/gene/23081
